TMCC2
Homo sapiens, Harmonizome dataset CM4AI KOLF21J CRISPRi Gene Perturbation Atlas

transmembrane and coiled-coil domain family 2.  (NCBI Entrez Gene Database, 9911)

Set type: gene perturbation
Association: gene-gene perturbation associations by differential expression of gene A following perturbation of gene B
Measurement: gene expression by RNA-seq

Increased expression (224):
CD300A, NPIPA5, MUC21, TREML1, TBC1D3L, B3GNT8, MYO1A, RSPH1, CYP7A1, GNG13, F2, SLC28A2, OLIG1, LILRB5, SSTR5, GPR22, DOK2, C11orf87, RPUSD3, TMPRSS3, ITIH6, SPEM1, CYP3A43, TEX36, TMPRSS13,
C17orf100, CD8B, ZBED6, CETP, CYP2C19, NELL1, FRMPD1, GREM1, IRX4, SPINT4, ASCL5, MYH4, C2CD2L, RP1, MMP12, CNNM4, FGF10, BEST2, AMHR2, SMIM32, CLIP4, HPR, CCR6, ITK, TRIM63,
FAM107A, OR2A14, HAP1, OVOL3, LRRC73, OR10AG1, OPN5, C9, CLDN22, TBX3, HACD1, AWAT2, OVGP1, GPR4, KLRK1, CD19, UGT1A8, SLC25A41, TMEM191B, CCL5, UCP1, KCNJ8, C15orf62, ADGRE1, PI16,
GJA3, LAPTM5, LILRA2, NAPSA, CSAG2, SLC6A4, GATA6, ROBO4, SLC15A5, EPX, TRIM55, TEX12, KLK5, CCDC197, CHRNA1, UTS2B, MKNK1, SLCO2B1, OCM, SPAG6, EGR3, SLC22A24, C2CD4A, BAHCC1, PPDPFL,
LGALS9C, LMOD2, P2RY13, MEIOSIN, CFAP107, MROH8, LHFPL7, ARL13A, SERPINB3, PPIAP39, KCNA5, TTC24, TMEM255A, WASL-DT, GSDMC, CFP, CRTAM, DEFB109B, PFN4, HTR1B, H3C14, PLA2G12A, TMEM31, GPR62, SMIM43,
NOBOX, RGS8, SH2D1B, ITGB7, EBLN1, EXTL1, OR56A3, NECTIN4, ELFN2, TCEA3, GAGE10, SLA2, CCL25, IL17REL, APOD, HP, CHRFAM7A, FAM47E, FZD1, ANKRD33, STMND1, POU3F2, FNDC8, TIGD3, CYSLTR1,
CRYBB2, KCNF1, CFAP65, TSLP, AQP7, SMIM41, PSMD1, CLEC20A, OLFML1, DPRX, GLT1D1, CCDC187, PCDHB13, RHOB, OLFM1, DAD1, MRPL27, RPL3, ZNF286A, FOXI3, EIF4B, TULP2, FBXO28, ADISSP, MACROD1,
SUOX, AMDHD2, RPS9, NPM2, KIAA0513, SLCO1C1, LRRC3, ERP44, DPP8, CCDC134, HK2, AGFG2, PROKR2, UBTF, TMEM130, ZNF143, ZNF747, CCNP, ATRNL1, RPS6KB2, BEX2, NTMT1, SMARCA4, ZNF708, TXN2,
AK6, AP1G1, ACACB, NNAT, RAB40B, RPS27L, ACTR3C, GPR146, CLEC4A, OR4D1, PCDHB14, IGF2R, CBR3, HEY1, SMIM24, C1orf21, FBXO2, TLK2, TICRR, SGMS1, PLPP2, EXOC1, IDH1, MTPAP

Decreased expression (140):
COL11A2 SMCO2 TIE1 TNFSF4 MYL7 CHRNB2 HMX2 MYBPC1 MPZ AOC1 SLC38A10 PRSS53 WDR72 RUFY4 PNMT MT1M CBFA2T3 MAPK8IP2 A1CF PLK5 SMC1B F7 NPIPB9 ZNF572 LEF1
TIFA TMEM196 ALX3 CPLANE2 TENT5D LGALS7B PLCXD3 HSD3B7 MUC5B ZNF808 MAGEA4 LRRTM1 SACK1A AGTR1 SCARA5 NPIPB12 MBOAT4 SCNN1D KLHDC1 MLIP ASB1 DRD3 EMILIN1 ZCCHC12 AQP3
FAM163A TDRD10 PLCL1 CTF1 SP140L ALAS2 LRRC19 ITGA11 SAMD5 MMP26 DHDH ADD2 PCDH9 ABCC10 SFI1 SLC9B1 FZD5 HEYL FLVCR1 THAP5 ZPR1 ZDHHC9 IRS4 LIPG ABCB5
FOXN4 CRACDL LMNB1 SIRT1 CCDC200 NUMBL TRIM21 BORCS8 BCAP29 RBMS2 MAGED1 MRS2 UPF2 TIGD4 SH3BP2 PLA2R1 DGKG PHYH CCNB2 HIVEP3 FRS3 TMTC1 RDH13 PER2 KIAA0825
MTHFD2 RELA GMPS SPRYD7 KCNJ2 C5orf47 MAP6 FOXO1 NUDT11 DKKL1 ME3 CFAP77 NPIPB6 ALDH9A1 TMEM126B FIGN GAB1 LYAR GOLM2 WDR82 SLC23A2 SRSF4 PIK3R3 NACAD FBXO32
POLE3 CDH8 ST7L ATG9A ATP7B SNX2 C1orf50 BEGAIN NLRP2 CLIC4 CTC1 HTRA3 LHCGR C4orf46 CD44
